SARS-CoV MA15_Day7-C57BL-6_None_GSE40824
Homo sapiens, Harmonizome dataset GEO Signatures of Differentially Expressed Genes for Viral Infections

Study: GSE40824
Link: http://www.ncbi.nlm.nih.gov/geo/query/acc.cgi?acc=GSE40824
Set type: virus perturbation
Association: gene-virus associations by differential expression of gene following viral infection
Measurement: gene expression by microarray

Increased expression (300):
KARS1, RBL1, UBE2L3, ITGB1, DDX46, LCP1, SIRPB1, CSE1L, CSNK2A1, RCC2, MAB21L3, NASP, ISY1-RAB43, NAA40, HMGCR, TTYH2, DONSON, CKLF, TRADD, NKG7, DOT1L, LCP2, TICRR, PRR11, CENPO,
GPR84, PDCD2L, HLA-G, TFDP1, CCNE1, HMGB2, TOPBP1, NUP43, ARPC5, NOL12, TRAPPC1, GDF15, KPNA2, LSM4, NUDT1, SLBP, TBC1D7, EFNA2, FEN1, EFHD2, RASA2, FCHO1, MYD88, PKM, THOC6,
POLH, H2AC6, TIMELESS, MTF2, RFC3, RMI1, RAB8A, CASP3, POLR1D, TIPE2, SSNA1, HSPA14, CRCP, WRAP53, RPA2, C1QB, GLA, PRKCQ, XTBD1, CDC34, RBM14, LRR1, HASPIN, PANX1, ST3GAL3,
UBE2A, CYB5B, PARVG, DEPDC7, GFI1, GUSB, CLEC4A, SH3BP2, KCNAB2, GRAMD1B, TRIP13, ASRGL1, FKBP3, KIF22, FIGNL1, EVI2A, H2AX, HDGF, H2AC14, LITAF, PPM1H, FSCN1, VRK3, DDX39A, G2E3,
SLC37A2, DBR1, ARPC4, BRI3BP, C1QA, GINS2, KIFC1, AP2S1, CST7, HCST, CD300C, MRPL22, SH3BGRL3, CXCR3, TOP2A, B4GALT5, MTHFR, ARF6, NANS, ATP8B2, N4BP1, LRRC59, ERI1, KDM2B, BRCA1,
THY1, SYCE2, GNB1, CIAO2B, STK17B, FANCD2, RARS1, IGF2BP3, GPSM3, TMPO, TIMM17B, RAB3IL1, ECT2, UBXN8, ATP1B3, MIS12, RGS19, NEDD1, DOCK8, LPXN, PPP1R15B, GNB1L, FIRRM, CNOT8, URB2,
MAPK1, IL2RG, SHMT2, HNRNPD, DUT, HROB, GMNN, NDC80, GLRX, TTK, FBXO5, SHISA5, SIK3, GDF3, CCDC88B, ASS1, KMT5A, LANCL3, EAF2, ASF1B, PYCARD, SUZ12, CROT, CSTB, HNRNPM,
HSD17B12, SKA1, PIGK, RCC1, PSTPIP1, PPIB, FSBP, CENPQ, SEC11C, H2AC7, SF3A1, FOLR2, PTGS1, KPNA1, RAB35, HPSE, GAPDH, CCNB2, AP1M1, CCNB1, CAPG, RAB10, RFWD3, RAB11FIP4, PUDP,
KLRD1, BCL2A1, TUBGCP4, SLC2A1, INSL6, TLR7, TUBE1, TOMM22, SHCBP1, NCBP1, GFER, BZW1, IPO5, ARPC2, TMEM192, TDP2, CNOT9, TRAF1, GNPDA1, SAMD1, LEPROTL1, FAM111A, PPIL3, SPARC, MRPL18,
LSM2, TAF1D, UGGT1, ACTR3, VASP, BLM, RAB37, FERMT3, BRIP1, CCT2, MED24, SLC15A3, IMPA2, GIMAP1-GIMAP5, MPHOSPH9, H2AC1, POLR3C, TRIM14, PSMD8, FBL, SMARCC1, HMGA1, SDHB, LILRB4, EIF1B,
PSMC5, HSPA5, PSRC1, SEC22B, TSFM, CENPE, TTF2, CASP1, SRSF2, TPRN, CTSW, TEDC1, H2AZ2, PTPN2, IRF5, H2AZ1, NOP14, ZNF593, INCENP, MS4A7, APAF1, CD28, BBLN, FAM120A, BRAP,
SEPTIN9, TASL, TAP1, GINS3, TTC9C, P2RY6, CDC20, CDC42SE1, C1QC, GPSM2, QPRT, MARCKSL1, RAD54L, AAAS, H4C11, MCM7, H2BC1, BRMS1L, UBE2J1, CD300LF, SGO2, NUFIP1, PPIH, MINDY3, C18orf54

Decreased expression (300):
CHST1, CIMIP2C, MARCHF8, CBFA2T3, AHR, RNF6, RBMS3, TAFAZZIN, ZMYM5, EMC6, MYO6, SEMA6D, GNAQ, PTTG1IP, QSER1, SQOR, HIC2, NFAT5, PDE5A, SLC6A9, LEPR, GAS6, SVIL, LPIN1, GATA6,
PRKAA2, CES1, PUM2, FHIP1B, SH3BP5L, REC8, ABHD4, ZNF354A, RYK, SLC35A5, DEPTOR, ARHGAP44, YEATS2, FEZ2, RAB12, HSD11B1, VLDLR, PAIP1, NFIB, AK3, TAL1, MYO1B, PLEKHH2, CDH15, PHAF1,
CAVIN2, RNF145, AKTIP, BICC1, MAP4K5, BEX4, AKIP1, FERMT2, C1GALT1, ECE1, PLPP3, CLIP1, DCTN6, PIPOX, TERF2IP, OSBPL5, ACADM, NTN4, TMEM47, SORD, ARSA, RFTN2, MECP2, ZNF704, PDGFA,
ALG14, CUL1, CTNNA1, KIF1B, PUM1, TMTC2, SYNM, C1orf216, UBE2V2, FCHO2, NAPB, SPRED2, RB1CC1, CDK10, ELP1, KLHL13, SELENOP, TWSG1, ABHD14B, NCALD, BTBD7, AASS, KLC1, NTN1, WNT10B,
MFHAS1, PRKN, DBNDD2, ZMYND11, SGCE, EMC10, DMWD, PRRG1, WDFY3, SDHA, POLR3GL, SOD1, SEC63, DDX17, CALCOCO1, ZER1, ZNF717, KLHL24, NCKAP5, RSAD1, C8orf82, CMTM8, AKAP12, MGST1, DGKH,
SMPDL3A, FAM171A1, STARD13, PRKCE, RTN2, SIRT1, RASSF6, SLC23A2, CDIPT, ADGRG6, INSR, PALD1, KCNS3, ASH1L, PLCB4, PRR5L, FOXJ1, ARCN1, WDR45, TLE1, C15orf61, CADM1, HOPX, PGRMC2, ZNF250,
TINAG, ANTKMT, SLC24A3, GPRIN3, MOSPD2, MON2, OSGIN1, SLAIN2, ARHGAP21, GLE1, SGIP1, FAM168A, PRMT9, MSRB2, GAB1, ZNF148, GOLGA2, TSC2, SFXN2, DCXR, NENF, GPATCH8, MYH14, PALS1, MYO9A,
SLC22A23, FGF1, PGRMC1, ACBD4, PTCH1, NEK9, KLC4, GNE, CLIC5, FBXO31, UBXN2A, PLEKHB1, PCDHAC2, OSBP, PHETA1, CNTN1, RORA, NF1, CCNQ, HADHB, CRYBG3, TM7SF3, TPRG1L, TMCC3, TOM1,
DOCK9, ARL3, AKAP5, CREG1, SH3RF1, NECTIN3, NGEF, DPM1, ZNF878, GSK3B, STARD9, SVEP1, COPZ2, TMEM80, BAHCC1, CHRNB4, EPAS1, KLHL17, ANAPC13, ADGRE5, ZNF341, STX3, CHST8, TMEFF1, WNT9A,
DENND5B, PPP2R5B, NBEA, PFKFB2, RNF146, SPPL3, ZC3H11A, DDX3X, LDAF1, UBLCP1, ZNF764, TMEM50B, EPB41L2, HOOK3, HAGHL, IMP3, LIMCH1, ACP6, MAOB, HOXA3, CCNY, TDRD5, DGKE, SLCO2B1, DAZAP2,
ARHGEF12, GSTK1, ENY2, ZBTB20, TAOK1, TAF3, TSPAN17, EPM2AIP1, TMEM38A, ECI2, RHBDL1, VASN, HIPK3, MME, ADCY8, PEBP1, TXNRD3, FAM117B, SYNE2, LZTR1, PAIP2, SSBP3, SNX25, PTGFRN, ASB11,
ZCCHC24, FSD1L, LRP6, APC, MT-ND4L, SBF2, GALNT13, ELK4, ADGRL3, ITGA9, NRN1, SORBS1, PLSCR4, ETS2, DMAC2, CTDSPL, TDRD3, NR3C1, TMED10, DAB2IP, ZNF768, CD47, CRY2, TCAF1, PARD6B
